Gene list: ERBB4 knockdown 96h HA1E
Species: Homo sapiens
Database: Enrichr library L1000 Kinase and GPCR Perturbations
Set type: genes differentially expressed after knockdown, knockout, mutation or overexpression of the named gene
Resource: https://clue.io/

Up-regulated or higher (300):
ABCC5, ACTL7B, ADAM18, ADAM30, ADGRB3, ADM, ADRA1B, AGAP2, ALK, ALX4, AMELX, ANGEL1, ANKRD40CL, ANKRD55, ARL4D, ART4, ASB4, ATAD5, ATF2, ATP2B3, ATP8B3, AVPR1A, BCL2, BEGAIN, BMPR2,
BTF3P11, C11orf24, C1orf115, CACNA1G, CAPN5, CASP2, CASP5, CCIN, CCT8L2, CDC34, CDH19, CDKL1, CEND1, CES3, CHEK2, CHRNA2, CHRND, CNGA3, CNPY3, COQ8A, CORO7, CRIP1, CRX, CRYGC, CRYL1,
CST5, CT62, CXCR5, CYP1B1, DCAF17, DDX4, DNAH3, DNAJC28, DNAJC4, DPM1, DPP8, DRD3, DUSP7, EEA1, EFNB1, ELOA2, ESRP1, ESRRA, ESRRG, EXOSC4, FAM120C, FAM182A, FAM182B, FASTKD2, FIG4,
FLJ20712, FOXB1, FOXN3-AS2, FSTL4, FZD3, GALNS, GAP43, GAPDH, GARNL3, GDF9, GFM1, GFRA2, GHRH, GIP, GLT8D1, GNGT1, GOLGA6A, GPR135, GPR25, GPR32, GPR45, GRIA1, GRIK5, HCG4B, HCG9,
HCN2, HCN4, HEXA-AS1, HILPDA, HNF4A, HOXA1, HOXA7, HOXD1, HRH4, HS1BP3, HYDIN, IBA57, IFNW1, IKZF1, IL17A, IL17B, IMPG1, INTS3, IRGC, ITGB1, JHY, KAT8, KCNG1, KCNH4, KCNK10,
KCNK2, KCNQ1, KCNV2, KIF25, KIF25-AS1, KLF12, KLF17P1, KLHL9, KLK15, KNOP1, KPNA5, LAPTM5, LCOR, LIM2, LINC00328, LINC01565, LOC1720, LOC441204, LOC647070, LPAR3, LPAR4, LRFN4, MARCHF5, MASP2, MATN1,
MBD2, MC3R, MGC13053, MGC4859, MID1IP1, MKRN3, MMP15, MORC1, MRAS, MRPS11, MSI1, MSTN, MUC3A, MUC6, MYCN, MYCNOS, MYO7A, MYO7B, MYOG, MYT1, NAIP, NCF1C, NCKAP1, NDST4, NDUFA10,
NDUFAF7, NGB, NGF, NOX3, NPR3, NPY2R, NPY6RP, NR0B2, NSD3, NTN3, NUDT7, OBSCN, OR2F2, OR7A10, P2RX2, P2RY6, PAX3, PCDHB17P, PCDHGA3, PCLO, PCNX2, PDE4DIP, PDIA2, PDX1, PF4V1,
PGK2, PHC3, PHF7, PIBF1, PIEZO2, PIK3R4, PIWIL2, PKDREJ, PLA2R1, PLP1, PMS1, PRDM16, PRPS1L1, PSORS1C1, PTBP3, PUS7, QTGAL, RAB40A, RAB40AL, RAB9BP1, RAD52, RADX, RAP1GAP2, RAX, RBL2,
RBM17, RBMXL2, RFPL3S, RNF32, RNF5, RPAP1, RPGRIP1, RPL14, S100A12, SAFB, SARDH, SCYL3, SDC2, SERPINF2, SFMBT1, SHOX, SIRT7, SIX2, SLC18A3, SLC1A7, SLC27A2, SLC39A9, SLC5A7, SLC6A11, SLCO1A2,
SMG7-AS1, SMIM8, SNAPC3, SNX6, SOCS3, SOCS7, SOX30, SOX5, SPATA1, SPATA6, SPIDR, SRBD1, STAMBP, SUMO3, SUV39H2, SYT12, TARS2, TAS2R14, TBC1D22B, TBCCD1, TBKBP1, TBR1, THAP9, TLX2, TMEM209,
TMEM248, TMOD2, TNFSF9, TONSL, TOPBP1, TRIM15, TSPO2, TSSK2, TULP1, UCHL5, UNC5C, USP49, WAPL, WARS2, WDR41, WIZ, XYLB, YTHDC2, ZCWPW1, ZMAT5, ZNF141, ZNF304, ZNF407, ZNF711, ZNF80

Down-regulated or lower (300):
A2M, ACADVL, ADAMTSL4, ADGRA2, ADRB1, AIFM1, AKIP1, AMIGO2, ANK1, ARL3, ASMTL-AS1, ASRGL1, ATP10D, ATP5F1B, ATP5PD, BCL7C, BEAN1, C16orf95, CALCOCO1, CAP2, CAPZB, CASKIN2, CCDC86, CCN1, CCN2,
CCSER2, CD160, CD247, CD63, CD9, CDC45, CDCA8, CDK19, CENPU, CFL1, CFTR, CHST12, CIAO3, CLTB, CLUHP3, CMAS, CMPK1, COL19A1, COPB2, COQ2, COQ3, COX4I1, CREB5, CRY2, CRYBG1,
CRYM, CT55, CTRL, CYP2C19, DCAF11, DENND6B, DKFZP434C153, DNAH2, DNAJB12, DNASE2, DNM1, DOK5, DRG2, DUSP11, DYRK1A, DZIP3, E2F1, ECI1, EIF2D, EIF3G, EMSY, EPB41L4A, ESD, ESYT1, ETNK1,
EXO5, EXT2, FAIM2, FARP1, FAT1, FBXO42, FGF18, FGF20, FGF3, FKBP4, FOXI1, FOXM1, FRS3, FSD1, FSHR, FTSJ1, FXYD6, FZD5, GLO1, GPT, GRM6, GSN-AS1, GSTT1, GTF2E1, GYG1,
GYPB, H1-3, H2BC14, H4C11, H4C4, HAS2, HEBP2, HES2, HIF1A, HNF1B, HOXB2, HOXB9, HOXC11, HRC, HTR1E, IGBP1, IGHV5-78, IKZF2, IL11RA, IL3, ILK, ING1, IRF2, IRF2BP1, ITGA3,
ITSN1, JPH3, KCNMB1, KCTD2, KIAA1654, KIF14, KIR2DL1, KLHL22, KLRK1, KRT18, KRT35, KRT36, KRT37, KRTAP1-3, KRTAP5-9, KRTAP9-9, LGALS1, LIMS3, LIPG, LLGL2, LMAN1L, LMO1, LOC100506469, LPAR6, LRFN3,
LRRC8E, MAGEC3, MAP3K14, MAPKAPK5-AS1, MCM2, MCM3AP, MED8, MGST3, MINAR1, MRE11, MRPL4, MSN, MT2A, MTMR3, MYO1C, MYOC, NAA80, NABP2, NCAPD3, NDE1, NEIL1, NFX1, NIN, NPPC, NPRL3,
NR2F6, NRL, NUP85, NXF2, NXN, OCRL, OR1A1, OTUB2, PAEP, PAGE4, PANK3, PAX9, PBX2, PCCA, PCNT, PFKFB4, PGM5, PGPEP1, PHB2, PHF20L1, PIDD1, PLEKHO1, POLL, POLR2L, POLR3F,
POPDC2, PPIB, PRKCA, PRRG2, PRSS22, PSMB6, PSMC3, PTMA, PUF60, QPCT, QRICH1, RAD54L2, RANBP10, RARRES2, RBM25, RCBTB2, RDH16, RFXANK, RNF123, RNF38, RORB, RPL11, RPL39L, RPL9, RPS13,
RPS3, RPS3A, RPSA, RRH, RRM2, SACM1L, SAR1A, SCGB2A1, SCN10A, SCN4A, SDC1, SDC4, SEC24C, SERPINH1, SERPINI1, SETD4, SFRP4, SGSM3, SHC1, SIPA1L3, SLAMF8, SLC16A8, SLC17A1, SLC22A2, SLC2A11,
SLC2A6, SLC39A2, SLC45A2, SLURP1, SMARCB1, SNTB1, SNTB2, SPON2, SRCAP, ST3GAL6, STK16, SVIL, TACC1, TAF13, TAPBP, TCF3, TEDAR, THSD4, TIMELESS, TMEM151B, TMF1, TMPRSS5, TOP3A, TPI1, TRDN,
TRIM26, TRMT5, TSC2, TTLL4, TUBB6, TULP4, TYK2, UBE2J1, UBOX5, UCP3, UGP2, UTP11, UTP14A, VIM, VOPP1, VPS39, WASF2, XPNPEP3, ZHX3, ZNF276, ZNF771, ZNF783, ZNF91, ZSCAN32, ZWINT
